Gene set: BRD-A94413429_-666_MCF7_24.0_h_10.0_um
Species: Homo sapiens
Database: Harmonizome dataset LINCS L1000 CMAP Signatures of Differentially Expressed Genes for Small Molecules
Set type: small molecule perturbation
Association: gene-small molecule associations by differential expression of gene following small molecule perturbation
Measurement: gene expression by L1000 assay

Increased expression (133):
1060P11.3 ABCC3 ACAT2 ACBD3 ACLY ACSL3 ALCAM ALDOC ANXA3 AREG ASS1 ATF3 ATP1B1 BNIP3L CCL20 CCNG2 CD24 CD46 CD47 CD55 CD58 CHAC1 CHST15 COMP CYP51A1
DDIT4 DDX3Y DHCR24 DHCR7 DUSP3 DUSP4 DUSP5 DUSP6 EBP EGLN3 EGR3 EIF1AY ELOVL6 ENO2 ERG28 EZR FABP7 FADS1 FADS2 FASN FDFT1 FDPS FGFBP1 FOSL1 FST
G6PD GALNT6 GDF15 GM2A GRN GULP1 HDAC9 HERPUD1 HMGA1 HMGCR HMGCS1 HMOX1 ICAM1 IDH1 IDI1 IDS IGFBP4 INHBA INSIG1 IRS2 JAG1 KLF6 LAMB3 LDLR LPIN1
LSS MAN1A1 ME1 MGLL MID1IP1 MMP7 MSMO1 MVP MYO6 NAV2 NEU1 NFKBIA NIBAN1 NSDHL PAM PDLIM4 PHLDA2 PNPLA3 PNRC1 PTPRE RAP1GAP RBPMS RELB RPL37A RPS11
RPS6KA2 RUNX1 SC5D SCD SERPINB1 SERPINF1 SFN SLC12A2 SLC2A6 SLC67A1 SLC7A11 SMAD3 SOX4 SQLE STC2 TFAP2B THBS2 TIMP1 TKT TM4SF1 TNIP1 TSKU TSPAN8 TUBB2B VAT1
VEGFA WDR45 WDTC1 WIPI1 ZC3H12A ZFP36L1 ZNF217 ZNF292

Decreased expression (42):
ABL1 ADH1B ADIRF BUB1 CA2 CCNA2 CDK1 CENPA CXCL12 DLGAP5 DMBT1 DST EIF4G1 FAM107A FANCI GAPDH GBP1 GRWD1 H4C3 ID1 ID2 KIF14 KIF20A MT1E MT1M
MT1X NCAPG NDRG2 NEK2 NUDT1 NUSAP1 OIP5 PBK PIN1 PPIF PRC1 PRKACB RRM2 SELENOP SMC2 SUV39H1 UBL5
